MK-3903_SW 900
Homo sapiens, Harmonizome dataset Tahoe Therapeutics Tahoe 100M Perturbation Atlas

MK-3903 perturbation in SW 900 cell line (Tahoe Therapeutics)

Set type: drug perturbation
Association: gene-drug perturbation associations by differential expression of gene following drug perturbation
Measurement: gene expression by RNA-seq

Increased expression (100):
- NRG1 (neuregulin 1)
- ZSWIM6 (zinc finger SWIM-type containing 6)
- HMGA2 (high mobility group AT-hook 2)
- ASPH (aspartate beta-hydroxylase)
- ATP2B1 (ATPase plasma membrane Ca2+ transporting 1)
- KCNMA1 (potassium calcium-activated channel subfamily M alpha 1)
- GBE1 (1,4-alpha-glucan branching enzyme 1)
- EFNA5 (ephrin A5)
- RAI14 (retinoic acid induced 14)
- ERRFI1 (ERBB receptor feedback inhibitor 1)
- HIVEP2 (HIVEP zinc finger 2)
- LIMCH1 (LIM and calponin homology domains 1)
- STC2 (stanniocalcin 2)
- HIPK2 (homeodomain interacting protein kinase 2)
- EXT1 (exostosin glycosyltransferase 1)
- AKAP12 (A-kinase anchoring protein 12)
- CXCL8 (C-X-C motif chemokine ligand 8)
- HERC4 (HECT and RLD domain containing E3 ubiquitin protein ligase 4)
- MRPS6 (mitochondrial ribosomal protein S6)
- GPATCH2L (G-patch domain containing 2 like)
- PITPNC1 (phosphatidylinositol transfer protein cytoplasmic 1)
- NR3C1 (nuclear receptor subfamily 3 group C member 1)
- HSP90B1 (heat shock protein 90 beta family member 1)
- GRB10 (growth factor receptor bound protein 10)
- INTS6 (integrator complex subunit 6)
- OXR1 (oxidation resistance 1)
- PHLDA1 (pleckstrin homology like domain family A member 1)
- P4HA1 (prolyl 4-hydroxylase subunit alpha 1)
- LOC102724023 (glutamine amidotransferase class 1 domain containing 3B)
- ARIH1 (ariadne RBR E3 ubiquitin protein ligase 1)
- ATF6 (activating transcription factor 6)
- SLC5A3 (solute carrier family 5 member 3)
- ZCCHC7 (zinc finger CCHC-type containing 7)
- CRIM1 (cysteine rich transmembrane BMP regulator 1)
- P4HB (prolyl 4-hydroxylase subunit beta)
- RASAL2 (RAS protein activator like 2)
- PLOD2 (procollagen-lysine,2-oxoglutarate 5-dioxygenase 2)
- MBNL1 (muscleblind like splicing regulator 1)
- SLC35F3 (solute carrier family 35 member F3)
- AEBP2 (AE binding protein 2)
- DCBLD2 (discoidin, CUB and LCCL domain containing 2)
- MGAT5 (alpha-1,6-mannosylglycoprotein 6-beta-N-acetylglucosaminyltransferase)
- EGFR (epidermal growth factor receptor)
- FOSB (FosB proto-oncogene, AP-1 transcription factor subunit)
- FAT1 (FAT atypical cadherin 1)
- DOCK5 (dedicator of cytokinesis 5)
- LOXL2 (lysyl oxidase like 2)
- ITGA2 (integrin subunit alpha 2)
- ZFP36L1 (ZFP36 like 1 zinc finger CCCH-type)
- CAMK1D (calcium/calmodulin dependent protein kinase ID)
- SEMA4A (semaphorin 4A)
- GPC6 (glypican 6)
- SEPTIN9 (septin 9)
- DUSP6 (dual specificity phosphatase 6)
- MYOF (myoferlin)
- MKLN1 (muskelin 1)
- MCL1 (MCL1 apoptosis regulator, BCL2 family member)
- APBB2 (amyloid beta precursor protein binding family B member 2)
- RAB10 (RAB10, member RAS oncogene family)
- TBC1D8 (TBC1 domain family member 8)
- PDLIM5 (PDZ and LIM domain 5)
- ENO2 (enolase 2)
- ESYT2 (extended synaptotagmin 2)
- MAP4K3 (mitogen-activated protein kinase kinase kinase kinase 3)
- PDE4D (phosphodiesterase 4D)
- MAP1B (microtubule associated protein 1B)
- NFATC2 (nuclear factor of activated T cells 2)
- LYST (lysosomal trafficking regulator)
- KCNQ5 (potassium voltage-gated channel subfamily Q member 5)
- AGPAT4 (1-acylglycerol-3-phosphate O-acyltransferase 4)
- FOS (Fos proto-oncogene, AP-1 transcription factor subunit)
- TTC19 (tetratricopeptide repeat domain 19)
- TRIO (trio Rho guanine nucleotide exchange factor)
- CTBP2 (C-terminal binding protein 2)
- VEGFA (vascular endothelial growth factor A)
- GALNT2 (polypeptide N-acetylgalactosaminyltransferase 2)
- CLIP2 (CAP-Gly domain containing linker protein 2)
- ABL2 (ABL proto-oncogene 2, non-receptor tyrosine kinase)
- PRKCA (protein kinase C alpha)
- GOLGB1 (golgin B1)
- SHB (SH2 domain containing adaptor protein B)
- TTC3 (tetratricopeptide repeat domain 3)
- BNIP3L (BCL2 interacting protein 3 like)
- CCDC138 (coiled-coil domain containing 138)
- PAG1 (phosphoprotein membrane anchor with glycosphingolipid microdomains 1)
- RFX2 (regulatory factor X2)
- PPP1R15A (protein phosphatase 1 regulatory subunit 15A)
- ASAP1 (ArfGAP with SH3 domain, ankyrin repeat and PH domain 1)
- RND3 (Rho family GTPase 3)
- PTK2 (protein tyrosine kinase 2)
- SYT1 (synaptotagmin 1)
- FAM13A (family with sequence similarity 13 member A)
- TFPI2 (tissue factor pathway inhibitor 2)
- CRY1 (cryptochrome circadian regulator 1)
- MACF1 (microtubule actin crosslinking factor 1)
- HSP90AA1 (heat shock protein 90 alpha family class A member 1)
- UBASH3B (ubiquitin associated and SH3 domain containing B)
- KDM4C (lysine demethylase 4C)
- WNK1 (WNK lysine deficient protein kinase 1)
- SUCO (SUN domain containing ossification factor)

Decreased expression (100):
PTGS2, NAMPT, CYP1B1, SQSTM1, HIF1A, GAPDH, FN1, RBM39, TPT1, HLA-B, HSPA5, OGA, POLR2A, RPL35A, RPS6, RBPJ, MT2A, NAP1L1, HNRNPH1, B4GALT5, RPL26, OSMR, RPS24, HNRNPA2B1, FNBP1,
NEK7, SMOX, RPLP1, ABCA1, WSB1, FBXO32, NPC1, PELO, RPL38, CAB39, ARF1, PNISR, RPS21, S100A6, ARL6IP1, HNRNPU, RPL12, RPL9, VIM, PTMA, ACTN4, GPCPD1, RAD21, ETV1, MARCHF6,
RPS20, MIS18BP1, RPL23, GNAS, STAT1, TAF1D, CENPF, TAX1BP1, UBE2D3, MAP3K2, RPS29, FOXP1, CANX, RPL31, ACBD3, IFI16, WDR45B, PLEKHB2, MKI67, SEPTIN7, CTNND1, ZMYND8, RPS27A, KIF5B, ACSL4,
UGCG, RPL37A, EIF1, LOC112694756, EWSR1, RPL13A, KLHL5, NUCKS1, ASPM, ZFR, RPL30, TOP2A, FTL, NRIP1, DHRS3, RPS11, RHEB, ZNF292, RPS5, RPL11, KDM3A, RPS25, PLEKHA5, RRBP1, GANAB
